Organism: Homo sapiens
Source: Harmonizome dataset Tahoe Therapeutics Tahoe 100M Perturbation Atlas
Set type: drug perturbation
Association: gene-drug perturbation associations by differential expression of gene following drug perturbation
Measurement: gene expression by RNA-seq

Increased expression (100):
HDAC9, KCNMA1, MAGI2, HMGA2, GBE1, HIVEP2, TRIO, KYNU, IQCJ-SCHIP1, AKAP12, IMMP2L, RND3, IGFBP3, ZBTB38, INTS6, CDH13, AGAP1, ZSWIM6, GLIS3, LDHA, ITGA2, IGFN1, SIPA1L1, FNIP1, ASPH,
HERC4, RBMS3, DST, ETS1, ATXN1, TMEM132D, EXT1, MACF1, AFF3, GRIN2A, ZHX2, EGFR, STC2, SEPTIN9, SMYD3, GOLGB1, SDK1, ZMIZ1, NR3C1, BNIP3, BACE2, ANKS1B, KAT6B, ATP2B1, FBXL7,
LAMC1, SQSTM1, CPEB4, EEF1A1, BICC1, OPTN, COL5A1, RAD51B, TANC2, RBFOX1, PPARD, TLE4, TBC1D8, RAI14, EFNA5, TIPARP, DOCK5, PHF3, PRELID2, JMJD1C, TBC1D22A, RUNX1, PLOD2, IRAK2, FRMPD4,
MBNL2, NHS, EXOC4, BRD2, SP100, VEGFA, USP53, EPHA6, RPS6KA2, ARHGAP22, RFX3, ABL2, PTH2R, PDE10A, CAMK1D, HSP90B1, BTG1, VAC14, VCAN, PCBP3, MYO1E, EPC2, ABTB2, LRRFIP1, CDKAL1

Decreased expression (100):
VIM, SPARC, TMSB10, MYH9, NAMPT, SOD2, FN1, HLA-B, HSP90AB1, GAPDH, UBC, MARCKS, PTMA, ITGB1, PGK1, RPS27A, AHNAK, RPL23, RTN4, TOP2A, COL1A1, TPM4, UGCG, RPLP2, LOC112694756,
FTL, ENO1, PCBP2, DCBLD2, SCD, FLNA, ARL6IP1, ZFAND3, EEF2, HIF1A, OGA, NUCKS1, POTEF, ZNF292, PKM, EIF4A1, RPLP1, ACTG1, TMSB4X, SLC38A1, PHLDB2, RPL19, PABPC1, POLR2A, MKI67,
FRMD4A, RPS24, YWHAZ, RPL35A, MATR3, COL1A2, ANLN, TXNRD1, APP, TUBB, KIF4A, CENPF, RPS12, HLA-A, CTNNB1, TMEM41B, ICAM1, SDC4, GNAS, RPL36A, TM9SF3, WSB1, KHDRBS1, RPS3, SEPTIN7,
CKAP5, ACTN4, TPM1, TPX2, HMGB2, EGR1, ZNFX1, THBS1, DEK, CALU, MYL6, TMEM123, IFITM3, RPS21, ATP13A3, THOC2, FLNB, DENND5A, RPL15, NT5C2, CSDE1, RAI1, CD63, RHOA, DLG1

Set: LY2090314_SNU-423
LY2090314 perturbation in SNU-423 cell line (Tahoe Therapeutics)
